BRD-K01121114_AT-MLPCN CSC-006_PC3_24.0_h_10.0_um
Homo sapiens, Harmonizome dataset LINCS L1000 CMAP Signatures of Differentially Expressed Genes for Small Molecules

Set type: small molecule perturbation
Association: gene-small molecule associations by differential expression of gene following small molecule perturbation
Measurement: gene expression by L1000 assay

Increased expression (182):
LGALS4, SERINC5, TGIF1, CEBPG, PNRC1, GSAP, CXCL3, HYOU1, CDK2AP2, PLCB1, PDIA5, UGDH, YPEL5, PPIB, SAT1, CCPG1, SLC38A2, CARS1, POLR1D, ASNS, XBP1, CTH, GOT1, INHBA, IFI27,
AARS1, EIF1, TOM1L1, TNFRSF11B, ZNF91, PCK2, SLC33A1, PMAIP1, CXCL2, TRIB3, FYN, RIOK3, PHLDA1, SDF2L1, IL1B, SLC7A5, AMIGO2, LAMC2, ZFP36, SUCO, PTX3, NCOA3, FKBP11, MYO6, SH3YL1,
TTC17, PYCR1, IL1A, PSAT1, LIF, HAX1, ARMCX3, PTPN12, MTHFD2, CCL20, PTP4A1, SCNN1A, UFM1, NIT1, WNK1, GRB10, GULP1, ALAS1, DDIT4, UAP1, NIBAN1, GADD45A, DYRK3, WDR45, CBLB,
DENND1B, IRF9, PPP1R15A, RAPGEF2, IL7R, HSPA13, SLC1A5, ARFGAP3, KLF4, HSP90B1, SEL1L3, ATP2B1, MKNK2, XPOT, PDGFA, THBD, EPRS1, EIF4EBP1, SLC7A1, SERPINI1, USO1, CBS, MAP1LC3B, GARS1, MMP19,
SHMT2, WIPI1, RCAN1, GALNT3, MARS1, DNAJB9, CDKN1A, NFIL3, DDIT3, IL1R1, GAREM1, IER3, PDIA4, PAPSS2, SSR2, SLC7A11, KLF5, KDELR2, SSR4, MAFF, ABHD4, LAMB3, IGFBP3, GFPT1, CXCL1,
HSPA5, ATF4, SARS1, GORASP2, GTPBP2, CCNB1IP1, IFRD1, HMOX1, SLC39A14, ADGRG1, ZC3H12A, BTG1, LARP6, TMEM39A, CXCL5, RBKS, YARS1, DACH1, POLD4, NR4A2, MIR22HG, PDGFC, ISG20, NUCB2, UPP1,
RNF19B, IL6, VEGFA, TARS1, CEMIP, CEBPB, CD55, SEC24D, SEC61G, WARS1, EGFR, NUPR1, OGT, TSC22D3, KRT23, SNHG32, 1060P11.3, PHGDH, ATF3, ARHGEF2, TNFAIP6, MANF, CLDN3, INSIG1, SERP1,
SLC3A2, KDELR3, FBN2, ARMCX6, EIF2AK3, ELL2, TCEA1

Decreased expression (154):
CXCL11, GINS1, H2AX, REEP1, SNRPB, DNAJC9, MCM3, ZWINT, NMU, MCM10, A2M, RRM2, PBK, BUB1, SMC2, TRIP13, FN1, LGALS3BP, MYH11, CD44, DHFR, CRYBG1, TFAP2B, NASP, AK4,
CPVL, CBR3, COL6A2, HELLS, DUT, CRYZ, BIRC5, SUV39H1, PCP4, CDK2, TFDP1, GAL, OLFM1, CDC25A, GINS2, UNG, ASF1B, CCNA2, POLE2, RRM1, CENPU, SLBP, CCNE2, CDK1, CDCA4,
PRKAR2B, B3GNT1, EFEMP1, PGAM1, GBP1, ARHGDIB, DNMT1, RFC3, SKP2, ATF5, SFRP1, PGK1, PAICS, CAV1, SLC29A1, MCM6, NUSAP1, GPI, DBI, PFKP, MKI67, ADISSP, STMN1, OAT, SPDEF,
NCAPD3, RAD54B, CLEC2B, MTHFD1, MCM7, PCLAF, CCND1, SLC16A3, CKB, CENPF, DNM1, TMEM158, VCL, FOXM1, SNRNP25, MAD2L1, NBL1, ENO1, NCAPH, ASPM, CSE1L, SOX4, NOP56, GMNN, PRC1,
CHEK1, CCND3, FEN1, KIF11, LIG1, NME4, DTL, FAM162A, AURKB, WWTR1, KIF20A, CEP55, MCAM, MSH2, LMNB1, BNIP3, CDKN3, ICMT, TUBB4B, SYNM, ATAD2, HLA-DQB1, MCM4, VRK1, TUBB,
MSH6, CDKN2C, TACC3, FASN, LAMB1, TK1, DLGAP5, FHL1, PCNA, PLK1, SUMO3, CDT1, VCAN, MYBL2, HADH, PPIF, ALDH1A2, TYMS, SORD, MATN2, RFC5, SNX10, DAG1, MCM2, MCM5,
TGM2, HOXA10, NREP, NR2F1
